# MTLN

Organism: Homo sapiens
Source: CM4AI KOLF21J CRISPRi Gene Perturbation Atlas, Harmonizome

Up-regulated genes (257):
HES2, PADI3, KLHL40, SHC4, PEAR1, GPR84, TMPRSS7, UPK1A, B3GNT9, PTGER1, FATE1, ASB10, TAF9B, SERPINE1, GSDMA, ITLN2, KMO, MBLAC1, ERICH3, SMCO1, KLK5, SYDE1, MYLK4, SPPL2A, KCNJ10,
CCDC121, PRG2, PHF24, FOXC2, ANGPTL3, LCN12, OR9Q1, AMDHD1, EGFLAM, SPDYE6, PPP1R27, C3orf22, DUT, GCSAML, SPINT4, ANKRD34A, CLDN14, CPZ, GCKR, ARHGAP15, EXTL1, CYP2E1, IL2RB, SMIM41, ASPG,
ACTA1, C2CD2L, NLRP10, CPSF4, CNTN6, SLC16A6, C3AR1, KXD1, FAM199X, ARF1, UBA2, ZNF621, KLK4, SLC7A9, FUNDC1, ALAS1, EPB42, KCNK15, CCL17, LCT, LHX2, CD68, CCDC170, ARMC1, PRELP,
RGPD4, GGT5, LRRD1, DDX4, KLRF1, FGF8, OPN1SW, BRICD5, ZNF227, MELTF, LTB4R2, EIF2S3B, HES4, PLEKHG7, RAD18, SLC2A5, ZFP92, ANKRD20A1, PARP15, SERPINI2, PNLIPRP2, CALHM5, SLC5A7, MYO7A, MUC20,
CIMAP1C, HTD2, ACOX2, CCDC152, ZEB2, GABRA4, BEND7, ABCC9, RAD21L1, PCDHB6, DCAF4L1, ERFE, RHCG, SLC25A34, FAM107A, OVCH1, RAB3IP, IRX4, ASAH2, HORMAD2, LIF, TMEM134, SERPIND1, GRIA2, SRP9,
OTP, KCNJ8, VEGFD, ERC1, STARD6, TAFA3, KDM2A, ADCY4, GALNT11, TTLL10, GDPD4, SOX7, NFIX, CNMD, PTCH1, ZFP36L1, GET4, IHO1, SLC17A3, CRX, SMKR1, AHSG, OAS3, ZNF514, CHKB,
SCIMP, FLNC, MSMP, NXF2B, UNC93A, TMPRSS6, LRRC25, MANSC4, NXNL1, BTF3, GRM6, IL12A, TMEM255B, TERB1, HIC1, RGS4, RASGRF1, TBC1D10C, OGFOD2, ERAS, PCDHGA3, ZNF446, AIPL1, UPK3A, GNAT3,
PNLIPRP1, GSG1L, GPRASP3, OR6B1, C19orf73, PRPF3, MIEF2, RBBP8NL, EMP1, PLD5, C10orf105, GIPC3, BOLA2, PXDNL, LAMP5, DDX43, LST1, NDRG2, ARMCX5-GPRASP2, SESN1, PRDM16, RSPO3, NR5A1, TEX36, NOD1,
RS1, NEURL4, ITIH2, ANKRD30B, C6, IVD, SLC6A13, BATF2, MAB21L2, ANXA2R, OCM, PLB1, PLAC8, SLC8A1, ANAPC13, TECTA, TSPAN19, OXGR1, TXLNB, CABP4, PRRX1, KRTAP5-11, PCDHA2, ZNF491, C11orf86,
SPINK9, ASCL1, CA7, OR4D9, GARIN1A, ZNF143, ZNF804A, RNF222, ZSWIM3, TEX48, CACNG2, SLC25A15, PCDHA6, OR2A14, FAM153A, PRODH, LMAN1L, ZNF534, CAPS, AGTR1, UFSP1, IL22RA1, POU2AF1, KCNS2, CAPG,
SFTA2, NOS3, COL19A1, NMUR1, TMEM86B, OLAH, H4C13
